Gene set: UCP2
Organism: Homo sapiens
Source: Harmonizome dataset CM4AI KOLF21J CRISPRi Gene Perturbation Atlas
Set type: gene perturbation
Association: gene-gene perturbation associations by differential expression of gene A following perturbation of gene B
Measurement: gene expression by RNA-seq
uncoupling protein 2 (mitochondrial, proton carrier). Mitochondrial uncoupling proteins (UCP) are members of the larger family of mitochondrial anion carrier proteins (MACP). UCPs separate oxidative phosphorylation from ATP synthesis with energy dissipated as heat, also referred to as the mitochondrial proton leak. UCPs facilitate the transfer of anions from the inner to the outer mitochondrial membrane and the return transfer of protons from the outer to the inner mitochondrial membrane. They also reduce the mitochondrial membrane potential in mammalian cells. Tissue specificity occurs for the different UCPs and the exact methods of how UCPs transfer H+/OH- are not known. UCPs contain the three homologous protein domains of MACPs. This gene is expressed in many tissues, with the greatest expression in skeletal muscle. It is thought to play a role in nonshivering thermogenesis, obesity and diabetes. Chromosomal order is 5'-UCP3-UCP2-3'. [provided by RefSeq, Jul 2008] (NCBI Entrez Gene Database, 7351)

Increased expression (241):
INHBC, PCDHB4, NCF1, OR10A4, C8orf48, PDZD9, HCCS, PAX6, SLC15A4, DMRTC1B, BATF, NXPH4, PRELP, CABP4, SELPLG, MYBPHL, PDE6A, LAX1, PARP3, SLC5A7, VTN, FAM167A, MS4A4E, ALOX15, GABRA1,
SLC23A3, TNIP3, HIPK4, PNOC, NPIPA7, WNT8B, CRYGN, IL2RB, MYO16, C2orf78, MAS1, ITIH2, RIMBP3C, COPZ2, ANKK1, SLC5A11, OTUD6A, UBE2U, PTGER4, C1orf141, KHDC3L, UMODL1, CD69, MROH6, F2,
TDO2, IL4I1, OR2I1, SPRR2F, TMPRSS6, TMEM40, RDH8, BDKRB2, OR52E5, LY6H, CFAP144, DLK1, ACE2, MGAT4D, VN1R2, CBLIF, CSP2, SYT15B, SRARP, RHEX, CFAP299, PPDPFL, CBY2, CFAP141, TAFA3,
DNAAF8, SAMD15, MPPED1, SPAG4, SCN10A, CHRD, NXPE1, OR1F1, SLC35D3, OR5H2, RLBP1, GRXCR1, CES2, HLX, CKM, FAM178B, TMEM235, SAA2, C7orf57, RGS21, EXOC3L1, C1QTNF8, APOBEC4, APOBEC1, PDE1B,
PGC, GZMM, FOXQ1, TLDC2, ABCA10, TMEM150B, CMTM5, TPPP2, KCNC2, TBPL2, GBA3, PCDHGB7, ITGA10, ANKRD62, OXGR1, C5AR2, ACSBG2, LLPH, ACKR3, LPAR5, IER5L, OR1B1, PDCD1, LRCOL1, NACA2,
CHRNA6, DPRX, CRYBB3, CPSF4L, KCNN4, CALHM3, CPA2, SMR3B, EMP1, ETNPPL, THTPA, KLK4, KCNK7, PCDHA11, ANKS4B, NLRC3, CST7, IL1B, MS4A7, SHISA8, ABCA13, NLRP14, CNR2, PPP1R27, VPREB3,
DBH, GRM6, ELL3, AMELX, PCDHGA12, CCDC87, CLEC18A, TRIML1, DDX53, SRD5A2, BANF2, SLC36A2, LRRC24, CFB, GPRC5A, MEIS1, KCNA7, MAGED4B, CRHBP, PATE1, CHAD, FADS6, PRSS38, FOXP3, EPO,
GPR65, DAW1, CLCNKB, NUTM2B, DMRT3, CSF1R, CITED1, POTEE, BANP, SULT1C2, ATP5MGL, TRIM68, GLRX5, CNPY2, CYP2U1, SLC5A3, IL18R1, PNRC1, TSPEAR, PIGO, NME2, CDK5R1, DTX3L, ST7L, AK7,
FSCN1, BLOC1S2, PTPN1, CCDC33, HBQ1, RAB33A, BRD4, SLC41A1, PCNA, SERP2, CSMD3, NUDT21, TMEM39A, RPL31, BCL2L13, B9D2, ATP6V0E1, GPSM2, EQTN, NAA60, ORC5, ATP6V1H, STX1B, PBLD, SCOC,
DGKQ, GSTO1, PIK3R4, MIF4GD, SEC14L5, MARCHF6, GTPBP3, SELENOP, CEP162, CMTM1, ZNF627, HSP90AB1, ZNF37A, M6PR, ANGPTL2, ANKRD54

Decreased expression (108):
ARSA, TMPRSS11D, UCP2, ZBTB16, IL1RAP, KPNA7, NGFR, PNMA8C, MPZL2, FHAD1, PTX3, TNNI1, RDH12, TBC1D5, CCNB3, CNTNAP4, FGF9, NIPSNAP3B, SETD3, KCNK13, NATD1, EBF4, ABCG8, CCDC177, CFAP44,
PXDC1, AGER, PDCD1LG2, RAG2, CYFIP2, PLA2G2A, SP140L, TMEM238L, SLC31A2, TLR5, NHERF2, SP140, OPLAH, LIME1, MOB3A, OVOL3, SH2B2, DYRK2, TCP11L2, DNMT3A, NCOR2, MRE11, LEO1, RIMS2, TMEM167B,
CENPF, H4C1, RASSF6, SLC35G1, LYPLA1, KAT6B, EHD4, ZNF772, TOR1AIP1, CCDC141, ZNF792, WDR55, BCAS2, CIAO1, TYSND1, CTNNB1, SAPCD2, RBM11, FBXO48, BBS12, IGDCC4, FAM8A1, SPC25, TBXAS1, RBSN,
FOXL2, KCNG3, ROBO2, JAG1, RAMP2, TMEM120A, ASB8, FYRD1, RAB1A, VGLL4, FRMPD4, BRIP1, CSRNP3, DCAF1, NBN, GRK4, ADGRL4, AARS1, TBL1X, AMOT, NT5C2, INKA1, CBLN1, SULT1A2, TSSK3,
TEX14, ELAVL3, USH2A, LIPE, PIDD1, PDE11A, DNM2, ADGRG6
